# 3d ACZ

Organism: Rattus norvegicus
Source: Enrichr library TG GATES 2020
Set type: genes differentially expressed in rat or human cells and tissues after a compound
Resource: https://toxico.nibiohn.go.jp/english/

Genes (330):
Abcc2, Abhd2, Ackr3, Acmsd, Acot4, Adh7, Adm, Adss1, Ahsp, Aif1, Akap1, Aldh1b1, Aldh1l2, Alox15, AMD2, Ammecr1l, Anapc2, Ap1s2, Apobec1, Apol7a, Apol9a, Arhgap11a, Arhgef26, Aspm, Atp1b1,
Aurka, Aurkb, Bbs2, Bcl6, Bex3, Brd10, Bub1, Cadm1, Capg, Cavin3, Ccl6, Ccna2, Ccnb1, Ccnb2, Ccnf, Cd163, Cd5l, Cd74, Cdc20, Cdca3, Cdca5l1, Cdca8, Cdkn3, Cebpd, Cenpf,
Cenpk, Cenpw, Cep152, Cep70, Chmp1b, Cish, Clec4a2, Cmpk2, Cmya5, Col1a1, Col1a2, Col5a1, Col5a2, Colec12, Coro1a, Cotl1, Crip1, Csf2ra, Csrp1, Ctla2a, Ctse, Cxcl12, Cxcl9, Cyp17a1, Cyp1a1,
Dact1, Dctpp1, Ddx60, Depdc1, Dlgap5, Dnaja3, Dnajb9, Dph5, Dpy19l3, Dscc1, Dut, Ect2, Edem1, Eeig2, Eif1a, Epha2, Erg28, Esco2, Esm1, Etv6, Evc, Extl1, Fabp2, Fabp4, Fads1,
Fads2, Fam149a, Fam204a, Fasn, Fbln5, Fbxw8, Fcgr3a, Fgf21, Fgl2, Filip1l, Fxyd2, Fzd1, G0s2, Gatm, Gbp2, Gbp7, Ggact, Gins4, Glt8d1, GM4961, Gmppb, Gmps, Gna14, Gnat1, Gpd1l,
Gpnmb, Gpt, H1f0, H1f10, H2ax, Hamp, Herpud1, Hes1, Hmgcs1, Hmmr, Hnrnpa2b1, Hopx, Hsd17b6, Hspb1, Hycc2, Icam1, Id2, Idi1, IFI211, Ifi27l2a, Igf2bp3, Igfbp3, Il13ra2, Il18bp, Il1b,
Il33, Iqgap3, Irf7, Irf9, Isg15, Itgb2, Jam2, Jchain, Jun, Kif11, Kif18b, Kif20a, Kif20b, Kif22, Kif23, Kifc1, Klf10, Klf15, Klf6, Klrg1, Knstrn, Lama3, Cdk1, Lgals3, Lgals3bp,
Lgalsl, Lmnb1, LOC100366216, LOC100910973, LOC100911030, LOC100911506, LOC100912031, LOC100912093, LOC102546992, LOC102550606, LOC102553824, LOC102553917, LOC501038, Loxl2, Lrp3, Lrtm2, Lss, Ly6e, Ly86, Mab21l3, Mcm4, Mcm5, Mcm6, Mcpt1, Mcrip2,
Mki67, Mkrn1, Mpzl2, Mrpl50, Ms4a6a, Msmo1, E2f2, Mx1, Mx2, Mybl1, Myc, Nap1l3, Napsa, NAT8F6, Ndufaf4, Nectin2, Nedd9, Neu2, Nolc1, Nr1i3, Nrip1, Nuf2, Nupr1, Nusap1, Oasl2,
Ociad2, Osbpl3, Otud7b, Pabpc1l2a, Pals2, Paqr9, Parpbp, Pbk, Pclaf, Pcp4l1, Pdzph1, Pf4, Pheta1, Phlda3, Pik3c2g, Pla1a, Pla2g4a, Plk1, Plk4, Plvap, Polr1b, Pou6f1, Ppp1r2, Pprc1, Prc1,
Prkcb, Prmt2ip, Psma7, Psmb9, Psph, Ptprc, Ptprf, Pttg1, Rab30, Racgap1, Ralgps2, Rangrf, Rbl1, Rdh5, Rgs10, Rgs3, Riox1, Rreb1, Rsad2, RT1-CE1, RT1-CE5, Rt1-ec2, RT1-S3, RT1-T24-4, S100a8,
S100a9, Sack1d, Saxo6, Scn1b, Scpep1, Sdf2l1, Sectm1b, Serpina6, Shcbp1, Shisa3, Ska1, Slc13a5, Slc16a10, Slc22a23, Slfn3, Sltm, Smad7, Smc2, Smpd3, Spc24, Spc25, Sqle, Srd5a1, Srsf6, Stbd1,
Synpo, Tacc3, Tcf19, Thrsp, Tifab, Tk1, Tkfc, Tm7sf2, Tmcc3, Tmem144, Tmem176a, Top2a, Traf3ip2, Trim59, Trmt61a, Ttk, Tubb5, Tusc3, Tut1, Uba7, Ube2c, Ube2o, Ucp2, Ugt2b34l1, Uhrf1,
Vgll4, Wdr43, Zfp367, ZFP750, Zkscan1
